# NUGGC

Organism: Homo sapiens
Source: Enrichr library LINCS L1000 CRISPR KO Consensus Sigs
Set type: genes differentially expressed after knockdown, knockout, mutation or overexpression of the named gene
Resource: https://maayanlab.cloud/sigcom-lincs/#/Download

Up-regulated or higher (245):
ATF3, CPE, SELENOP, RIOX2, ARHGEF3, RSL1D1, TM4SF1, GSTM3, MT2A, RTP4, TIMM8B, PIGP, NREP, CCNG1, EAPP, IFIT2, CEACAM5, SRP72, IFI44L, SLA, UGP2, MAP7, MRPS16, AK4, RPS4Y1,
GSTT1, ADGRE1, KIF1B, SMARCA1, TGFBR2, DCTN4, SELENOT, TRAM1, S100A7, HOPX, ITM2A, GPA33, IFI6, STOM, GPRC5A, ACTB, SLC9D1, EVI2A, ANK3, EIF3M, BDH2, CHMP2B, CHMP5, SHTN1, ALDH7A1,
NDFIP1, DNAJB9, CEACAM6, IFITM3, NDUFS4, SF3B5, COG5, ATP5F1C, GUCA2A, IFI44, CAMK2N1, MAP2K6, CA4, PAK1, CASP10, ZG16, SPINK2, PEG3, TNFAIP3, OAS3, NKX2-1, CD99, TMEM230, CGRRF1, ASCL1,
ISG20, AKR1C3, ARMCX2, HSBP1, CACNB2, DDX60, TSPAN1, PADI2, IFT52, TICAM1, ERAP2, ATRAID, AUTS2, ACP6, MRPS33, CXCR4, SALL2, CLCA1, COMMD10, CD164, B2M, TNFSF4, OAS1, CARHSP1, ARHGAP15,
TMEM126B, ARPC5, NMI, ZIC1, OTULINL, NDUFB5, IFIT3, RBM3, IFIH1, APLP1, OSBPL1A, TNFSF10, SERPINB6, IFI27, STX10, MS4A6A, ICAM3, LIMA1, WIPF1, VAMP5, BEX4, CREM, EIF2S2, NYNRIN, CLNS1A,
IL6ST, CLCA4, SKP1, GPR37, HIGD1A, ELL2, FABP7, AKR1B10, HERC5, PEX3, SERPINI1, NPM1, CAPZB, RNF167, MRPL42, ITGAE, PLAC8, PLPBP, PLEKHA1, FABP1, ASH2L, RAB32, FAM162A, MARCKS, PAX6,
HERC6, PSMD10, NSA2, SELENOW, CA11, ADH5, ARL6IP5, TMEM47, IFITM1, CDA, LMBRD1, ETFB, YIPF5, SSBP2, SP110, GPC3, IKBKE, PTP4A1, RBP1, LAGE3, ACAT2, OASL, PI3, MCTS1, S100A14,
SH3BGR, ESRP1, PLIN3, DLK1, PLEKHB1, TP53I3, BST2, UGT2B17, MSRB2, TAGLN2, LGALS3BP, CLTB, ACKR3, PCM1, BSPRY, AK2, S100B, KIF5C, TENT5A, MAL, STAT3, LRRN3, AMD1, ATP10B, SELL,
TPM4, GIMAP5, LMO3, RPL26, SCG2, RETREG1, CDCA4, ENO1, SPATS2L, IL13RA2, SNAP25, PDE3B, UBE2E3, PCSK1, SPRR1A, GNAS, BTNL8, COX7A2L, CRK, OXA1L, OAS2, GRIA2, RSAD2, SLC4A4, ESD,
MALL, MS4A12, CPVL, TMEM140, CAPRIN1, MX1, DNAJC12, STMN2, CLDN7, IFIT5, CD59, SPRR1B, AFP, IFIT1, IFITM2, SPTSSA, IFI35, ISG15, TRIM22, DAZAP2

Down-regulated or lower (244):
ABCC4, ACADVL, ACSL1, ACSL5, ADIRF, AEBP1, ALDH8A1, ALOX5, AMIGO2, APMAP, APOD, AQP9, ARGLU1, ARID1A, AZGP1, BAG6, BASP1, BCL2L1, BGN, BICC1, BMP4, BRD2, BTK, CCDC92, CCL19,
CCN3, CCNL2, CD40, CDH3, CDK13, CDK5RAP3, CEBPB, CHAC1, CHI3L1, CHST15, CHST2, CLGN, COL6A2, COL7A1, CP, CSF2RB, CSRP2, CST1, CTBP2, CTSD, CTSH, CXCL5, CYP1B1, CYP2C8, CYP2E1,
CYP3A5, CYP4B1, CYP4F3, DAPK1, DBF4, DDAH1, DDX3X, DEGS1, DGKZ, DHCR24, DNM1, DNMT1, DPYSL2, DSP, EEF1A2, EFHD2, EHBP1L1, EHD3, ELAC2, EML3, EMP3, ENGASE, FADS1, FASN, FBP1,
FEM1B, FHOD3, FTH1, G0S2, GABRP, GADD45A, GC, GCLC, GLOD4, GMPR, GOLGA8A, GPNMB, GREM1, GSDMB, GUSB, HAUS3, HERC2, HIP1R, HMG20B, HMGCS1, HPGD, HS2ST1, HSD11B1, HSPA1A, IGFBP1,
IGFBP4, IKZF1, IL7R, INHBB, IPO13, IRS1, ITGA3, ITGB4, KCNN2, KLK2, KLK3, KRAS, KRT14, KRT15, LAMC1, LAMP1, LEF1, LEPR, LGR5, LOXL2, LRP8, LTBP3, LTF, MACROD1, MAN2C1,
MAPK8IP3, MATN2, MEST, MFAP3L, MFHAS1, MICALL2, MLPH, MMP1, MMP7, MMP9, MSMB, MYBL1, MYBPC1, NCOA3, NDUFV1, NNMT, NOTCH1, NOTCH2NLA, NPIPA1, NUSAP1, NXF3, OFD1, ORC1, P3H2, PAN2,
PDGFA, PDLIM4, PDLIM5, PIEZO1, PIK3CA, PILRB, PLAAT3, PLCB3, PLEC, PLEKHM1, PLIN2, PLXNA1, PLXNB2, PNISR, PPFIA1, PPOX, PRKCA, PRP4K, PRRC2C, PRTN3, PTK2B, PTPRE, QPCT, RABEP2, RAI2,
RAP2B, RCL1, REX1BD, RRAGA, RTF1, S100A8, SAFB2, SART1, SCAF4, SCGB1D2, SCGB2A1, SCGB2A2, SCN3A, SCPEP1, SCRIB, SDC1, SEC14L1, SEMA5A, SEPHS2, SLC2A2, SLC30A1, SLC38A1, SLC3A1, SLC4A2, SLC7A1,
SLC7A5, SLCO1B3, SLCO4A1, SNAI2, SNRNP70, SPON2, SQLE, SRD5A1, SRGN, SRRM2, STC2, SYNM, TACSTD2, TAPBP, TBC1D4, TBC1D9, TCN1, TGFB1I1, TGFBI, TGM2, TM9SF3, TMEM158, TNNT1, TNS3, TPSAB1,
TPSB2, TPST2, TRIB2, TRIM8, TXLNA, UCP2, UGT2B28, UGT2B4, USP7, VAMP1, VCAM1, VDR, VEGFA, VPS13C, WDR6, WT1, ZBTB18, ZBTB7A, ZFP36L1
